Organism: Homo sapiens
Source: Harmonizome dataset CM4AI KOLF21J CRISPRi Gene Perturbation Atlas
Set type: gene perturbation
Association: gene-gene perturbation associations by differential expression of gene A following perturbation of gene B
Measurement: gene expression by RNA-seq

Increased expression (212):
TUBA3E, MGAM2, TOMM20L, TM4SF20, PERM1, OR2J3, SLC22A13, OLIG2, BATF, GNLY, FGF21, TNFRSF13B, PCDHB11, MAP1LC3C, GGT6, ACOT1, LIPK, TAS2R5, SIX3, SLFN11, TRIM74, PTGFR, CLEC14A, GRP, SPACA3,
KRTAP13-4, GHRH, ZC3H11B, C5orf46, ASCL5, MYO1G, MYO1A, LGALS2, SLC28A3, C8orf74, LGI1, LONRF3, CSRP3, GPR101, PRDM16, BMP5, CEACAM21, TRIM63, TMEM276-ZFTRAF1, H3-5, TLE7, PROP1, MYH6, ACER1, HTRA4,
TMIGD1, FOXN4, GARIN1A, NFILZ, CCDC197, DRC11L, LOC114841035, LY6S, PNMA6F, DAAM2-AS1, PPIAP39, OR52P1, CPHXL, LOC124909439, SLC2A5, APOBEC4, TPTE, AWAT2, CYP3A4, TMEM235, LDHAL6A, SCN10A, THPO, KLRF2, CCR9,
TACR2, TMEM40, WNT16, MOV10L1, GDF6, PNPLA1, OR10AG1, OPN5, PGA5, CHRD, BCL2A1, AQP8, ADORA3, BTNL8, S100A14, POF1B, KLF5, GP5, EXTL1, EDN2, MRGPRE, RSAD2, NPPA, NGB, PMP2,
ESAM, KRT17, DEFB107B, SLC6A17, TDRD15, ADRA2A, POU4F2, MOS, NR5A1, NTN5, DMRT2, SCNN1B, ARL9, PTPN20, ASTL, COL6A5, RGCC, ALDH3B1, SLC11A1, SPATA3, SULT2A1, CYBB, RNF224, PLGLB2, POU3F2,
HEPACAM, ANXA8, CCDC166, NPAS4, ZPLD1, FGF10, RUFY4, SLITRK1, FZD1, LYZL2, RP1, SCGB1A1, CIDEA, DAND5, HEPN1, TGM6, LIF, GGACT, USP45, RGS22, DENND6B, UBAP1, NDST4, ALDH8A1, EIF3D,
LRRC63, IMPG1, FOXJ1, RNF112, CDCP2, NLRC3, EDN1, POLA1, TSPO, FHOD1, LHFPL1, GREB1L, METTL3, BMPR1A, ECSCR, IL17RB, KDELR3, TRMT10A, KIAA2013, LPAR4, UBXN10, PKD1L1, VIM, ERMAP, ARL2,
MBD2, SELENOW, TAF9B, PPP1R14D, AFF3, ADAMTS19, DLK1, ZNF622, NLGN4X, AGK, ECPAS, STXBP5L, WSCD1, CIB2, LRRTM4, RANBP3, FAM174A, VASP, TMSB10, RCN2, SLC9D1, SLC12A9, ERI3, C2orf81, ZNF580,
CCDC157, SDF2, METTL24, ERAP1, TRIM28, COPS7B, SLC22A1, SLX9, METAP1, IFI35, GLRA3, CCNDBP1

Decreased expression (97):
- GSDMA (gasdermin A)
- PNMA5 (PNMA family member 5)
- GPER1 (G protein-coupled estrogen receptor 1)
- P2RY13 (purinergic receptor P2Y13)
- OR52A5 (olfactory receptor family 52 subfamily A member 5)
- GNG8 (G protein subunit gamma 8)
- KLF1 (KLF transcription factor 1)
- DMBX1 (diencephalon/mesencephalon homeobox 1)
- IRF2-DT (IRF2 divergent transcript)
- CLPSL1 (colipase like 1)
- TRIM17 (tripartite motif containing 17)
- B4GALNT1 (beta-1,4-N-acetyl-galactosaminyltransferase 1)
- SLC36A2 (solute carrier family 36 member 2)
- NPIPA7 (nuclear pore complex interacting protein family member A7)
- SIAE (sialic acid acetylesterase)
- TNFSF13 (TNF superfamily member 13)
- CPED1 (cadherin like and PC-esterase domain containing 1)
- IFITM10 (interferon induced transmembrane protein 10)
- SDSL (serine dehydratase like)
- CD160 (CD160 molecule)
- ATP13A5 (ATPase 13A5)
- CFAP70 (cilia and flagella associated protein 70)
- RIN3 (Ras and Rab interactor 3)
- CHGB (chromogranin B)
- OR2A12 (olfactory receptor family 2 subfamily A member 12)
- BFAR (bifunctional apoptosis regulator)
- ACTL6A (actin like 6A)
- DCHS1 (dachsous cadherin-related 1)
- JPH2 (junctophilin 2)
- CHMP6 (charged multivesicular body protein 6)
- TPP2 (tripeptidyl peptidase 2)
- ME3 (malic enzyme 3)
- PLEKHA6 (pleckstrin homology domain containing A6)
- BMERB1 (bMERB domain containing 1)
- MICOS10 (mitochondrial contact site and cristae organizing system subunit 10)
- CLCN1 (chloride voltage-gated channel 1)
- PSTPIP1 (proline-serine-threonine phosphatase interacting protein 1)
- PRRT1 (proline rich transmembrane protein 1)
- CCBE1 (collagen and calcium binding EGF domains 1)
- C14orf119 (chromosome 14 open reading frame 119)
- H2AC21 (H2A clustered histone 21)
- HAUS1 (HAUS augmin like complex subunit 1)
- SYNPO (synaptopodin)
- TMEM196 (transmembrane protein 196)
- TDRD3 (tudor domain containing 3)
- ZNF606 (zinc finger protein 606)
- GLUD1 (glutamate dehydrogenase 1)
- SPATA18 (spermatogenesis associated 18)
- NPM1 (nucleophosmin 1)
- MKI67 (marker of proliferation Ki-67)
- UBOX5 (U-box domain containing 5)
- BMI1 (BMI1 proto-oncogene, polycomb ring finger)
- MMP11 (matrix metallopeptidase 11)
- IRF4 (interferon regulatory factor 4)
- BAHCC1 (BAH domain and coiled-coil containing 1)
- PSMA3 (proteasome 20S subunit alpha 3)
- IKZF3 (IKAROS family zinc finger 3)
- GHRHR (growth hormone releasing hormone receptor)
- TEX11 (testis expressed 11)
- KCTD14 (potassium channel tetramerization domain containing 14)
- TSBP1 (testis expressed basic protein 1)
- TMEM61 (transmembrane protein 61)
- ADM5 (adrenomedullin 5 (putative))
- PKM (pyruvate kinase M1/2)
- RAP1GAP (RAP1 GTPase activating protein)
- CEBPA (CCAAT enhancer binding protein alpha)
- LMNTD2 (lamin tail domain containing 2)
- TMEM185A (transmembrane protein 185A)
- COL28A1 (collagen type XXVIII alpha 1 chain)
- TRIM11 (tripartite motif containing 11)
- RBM26 (RNA binding motif protein 26)
- MLF2 (myeloid leukemia factor 2)
- H2AC8 (H2A clustered histone 8)
- GADD45B (growth arrest and DNA damage inducible beta)
- ZNF616 (zinc finger protein 616)
- GIP (gastric inhibitory polypeptide)
- MSC (musculin)
- SARAF (store-operated calcium entry associated regulatory factor)
- CD79B (CD79b molecule)
- PACRG (parkin coregulated)
- NSUN3 (NOP2/Sun RNA methyltransferase 3)
- MCRS1 (microspherule protein 1)
- RHOT2 (ras homolog family member T2)
- GNA13 (G protein subunit alpha 13)
- IRX2 (iroquois homeobox 2)
- SNTG1 (syntrophin gamma 1)
- CFAP77 (cilia and flagella associated protein 77)
- PGGHG (protein-glucosylgalactosylhydroxylysine glucosidase)
- ATP5F1B (ATP synthase F1 subunit beta)
- ADAMTS17 (ADAM metallopeptidase with thrombospondin type 1 motif 17)
- PPM1B (protein phosphatase, Mg2+/Mn2+ dependent 1B)
- FCGRT (Fc gamma receptor and transporter)
- SULT1A1 (sulfotransferase family 1A member 1)
- TAF1D (TATA-box binding protein associated factor, RNA polymerase I subunit D)
- SLC9C1 (solute carrier family 9 member C1)
- KNOP1 (lysine rich nucleolar protein 1)
- SERBP1 (SERPINE1 mRNA binding protein 1)

Set: PLPPR2
phospholipid phosphatase related 2 (NCBI Entrez Gene Database, 64748)
